# BRD-K19168437

Organism: Homo sapiens
Source: Harmonizome dataset LINCS L1000 CMAP Chemical Perturbation Consensus Signatures
Set type: small molecule perturbation
Association: gene-small molecule associations by differential expression of gene following small molecule perturbation
Measurement: gene expression by L1000 assay

Increased expression (246):
DUSP22, GADD45B, SEM1, ZNRD2, FBN1, SPAG7, MYOZ1, MYL6B, DEPP1, RAB13, SERPINF1, DDR1, SSX3, FPR1, CHPF, DNASE1L1, IFITM3, PTPRCAP, GADD45G, FIBP, SLC9D1, ZFPL1, UBXN1, BDH2, RENBP,
PLA2G6, COPZ2, MRPL11, COMMD9, RAB31, KIT, MILR1, MACROD1, LSM12, RARA, IFITM2, ZNF710, ANKZF1, UBE2L6, AKIP1, S100A9, H6PD, NINJ1, YIF1A, RRAGD, UBL3, SLC29A2, MYH6, ENO3, POLDIP2,
HOXA6, ACOT8, RRAS, CLEC2B, FTL, NR1H2, KLF3, LLGL1, PAN2, IFITM1, DAPK2, MXD4, ALG12, HDAC5, TUBA4B, TTLL1, PDK2, B4GALT1, SINHCAF, KLHDC3, RPL3L, ADA, TRIM13, ICAM3, BANF1,
PSMB3, CORO1A, OSBPL9, GNG7, MAL, MICU1, CHKB, RAB40C, SOD2, DDX50, MRPL49, GAMT, SH3TC1, MED28, LHPP, CD79B, TMEM131L, HSPB1, DBP, FAM193B, PCDHB11, LZTS3, DNAJC4, EXTL2, PIK3IP1,
SSR3, ETFB, ZNF467, CTAG2, PIGP, STK16, AMBRA1, RNF141, VEGFB, SUCLG1, PPP6R2, KLF9, BBS1, SNAI1, AIP, SELENOW, MFAP2, NFE2L1, GPR35, PPP1CA, RARRES2, MSRB2, PIP4K2B, KLHL24, JAM3,
STX10, EVI2A, NUDT3, PINLYP, BCL2L11, KCNC3, NTAN1, BMERB1, OSM, LETMD1, DOK2, USF2, TMEM231, ICAM1, BPHL, GPX4, SLC5A5, COX7A2L, DHPS, SLC66A1, MYH7B, NABP2, PCOLCE, FARS2, SATB1,
CCL20, COPE, NIPSNAP1, MGMT, LYRM4, PHF11, TM9SF4, ANAPC15, RBMS3, NINJ2, APIP, COL5A1, TMEM132A, CDK9, BBLN, AKR1A1, PTP4A3, GTF2IRD1, ATP2A1, TUBA1A, CAMKMT, PYGM, HOOK2, ST20, TBC1D2,
ZBTB7B, ABCB11, UGCG, AIF1, TNNI1, CORO1B, SPSB1, PLD2, THRAP3, BIK, OTUB1, MYF6, IER3, RTL8C, DBT, DBNDD1, TSPAN14, NFKB2, MYCL, FXR1, CYBRD1, CDKN2B, LCN2, NDUFS1, AHDC1,
PPP1R14B, CHRNB1, AGPAT1, RGS16, MYL11, HAND1, PRB1, GATD3, SIGIRR, AGT, C3AR1, AP4M1, NDUFA3, AP3S1, PHF21A, IL32, CP, SRPK3, TNNC2, MXRA8, NDUFS7, PRDM16, PRSS12, PCDHB13, ZBTB16,
TMEM14A, APOA1, TOP6BL, DTNB, YIPF2, CFP, UROD, C19orf53, PSMB4, SCNN1G, MRPS18A, MRPL2, ZNF444, SPANXD, AK1, NPAS1, COMP, PITX2, TRIOBP, ARHGEF28, NDUFB7

Decreased expression (412):
QTRT2, ZNF510, ZNF180, OR1E1, AKT1, KRTAP2-4, CTAGE1, OR6A2, GOSR1, OR11A1, PPBPP2, SMCHD1, MC5R, RAB3GAP1, TAS2R1, CHD2, FGF4, IGSF9B, KIF24, ZNF112, FLRT1, ST8SIA1, HDAC4, OR7A17, RBL1,
SHCBP1, DEPDC5, SNRK, USP29, ZNF711, SEZ6L, ZNF432, ZNF268, TUBB6, TRIM9, GPM6B, SMARCA2, SEMA6D, CTLA4, MPPED2, NOX3, SLTM, MTNAP1, ZNF287, ZCCHC4, GRIA4, PVT1, ADAM29, HSPA12A, CYLC2,
LHCGR, IFNA16, SLC5A4, DDX10, IFNA5, OR2J3, ADCY10, PLCXD1, FAM135A, C10orf88, ZNF623, PPP1R12B, BAIAP2L2, SEMA6A, PAX4, IPPK, EIF1AX, TRAPPC2, GRIN2B, GS1-600G8.3, PCDH9, CA1, MC2R, RAVER2, SNX19,
GCM1, TTC9, RHOA, ZNF84, FCGR1A, KCNJ10, TAS2R16, RALGAPB, KIAA1549L, ZNF227, NOVA1, GPM6A, TAF1A, CCDC82, DCLK2, BCAN, RBBP7, OR7E24, ZSCAN32, RGS20, OR2F2, MYO7B, CHRM2, ITGA9, SIPA1L1,
LYZL6, ZNF484, SNX29P2, HCN4, MTMR7, MYO3A, IFNA1, OR3A3, SLC6A20, PLEKHA2, GFM1, PGK1, CCDC47, SLC4A8, DMP1, XCR1, ZNF236, ADAMTS6, GCM2, EXOC6B, GRM6, CCNJL, RFPL3, C6orf47, ZFP37,
RANBP6, PLSCR2, TSPYL1, SPO11, POLR1HASP, TRAIP, SORCS3, POLQ, ZNF14, TNP2, USP53, MC4R, RALYL, BEGAIN, ZNF529, CDH4, RPA1, ADAM23, ZPBP, TBX4, ZNF770, IFNA10, HS2ST1, KCNA1, SLITRK2,
PPARD, GTPBP10, TSHB, EMID1, GNRHR, TNFSF13B, TIAM2, ZNF34, SFMBT1, OGN, AQR, GEMIN4, PLK4, APLP2, ZNF23, AIPL1, GALR1, HERC2, SLC6A14, NSUN7, MYBL1, ZBTB33, SLC25A5, MOB1A, REN,
EXO1, PRDM4, KPNA1, CDCP1, ZMYM1, KCTD9, ZNF174, MOB3B, ZNF562, AGO4, BPESC1, CEP170B, MYO9A, ZNF157, GCC1, GRM7, ZNF107, EIF4G2, TUBGCP5, GABPB1, NTNG1, BTN1A1, HNRNPU, ZNF492, TSBP1,
ZNF480, TRAPPC13, PARP1, HELLS, BEAN1, BAZ1A, CDH9, BAG5, PSIP1, ZNF701, DNMT3L, GRIA1, CYP2U1, ENDOU, TNFRSF10B, VENTXP1, ASTN1, LINS1, PTCH1, ZNF239, TRHR, KIRREL1, MDC1, CENPQ, PI4K2A,
ZNF177, ACTR3B, TPH1, CCDC7, PCNX4, SFPQ, KLHL20, HAUS6, KIR3DL1, CRB1, GUCY2F, RBBP6, FAM13C, SLC47A1, TAAR2, ELP1, MME, DUSP4, UBQLN3, ASB4, CYLC1, CNTN1, CRYBB2P1, IL9, FUT9,
RNF216, BSN, BTRC, CALCB, GDAP2, CRYBG1, RNF111, MED23, PATJ, LGALS13, LRRTM4, MED14, AGBL3, DZIP1, CCDC121, EPHB1, BRWD1, ZNF266, DMWD, TRIM36, ARHGAP11A, ZNF81, CDC45, ZNF609, PLAGL1,
ZNF835, CC2D2B, B3GALT1, UBQLN2, CERS6, ADAMTS9, ADGRL3, MED31, SLC5A7, B3GALT5, NPY2R, TNN, OR2W1, TAS2R13, HLA-DRB6, ZNF391, KRT35, BCOR, CREBBP, TEX15, MYO16, LDHAL6B, PIWIL1, MARK3, UBE2A,
DDX5, AGTR2, EPHA7, CCDC144A, RPL13P5, NDNF, NPVF, SERPINB13, XIAP, USP12P1, EOGT, CNKSR2, TTC28, GAN, ZC3H14, UBE3A, CTNND2, ADTRP, SIRT7, PER3, ZNF507, CRYGB, CSHL1, ZNF764, ZNF117,
NPTX2, GLE1, KIF15, NFRKB, KIF23, DDX3X, DLGAP2, C2orf42, ADCY1, OR2B2, BAHCC1, ACTL8, SECISBP2, KCNMB3, LARP4B, ZBTB24, LRIG2, MCF2L2, CCL8, VGF, SCN11A, RGS7, SBSPON, GINS3, FANCC,
H2BC12, DYNC1H1, EIF5A2, RBM41, EIF2S1, SYCE1L, CATSPERB, TRIM62, GRIA2, DIAPH3, API5, ZFP30, INKA2, OR2B6, HEATR1, EFNB1, CYP19A1, GPRC5D, ZNF35, CADPS2, CEACAM3, H3-3B, AMELX, ATAD5, RMDN3,
ICMT, MTCL1, SUSD5, MYEF2, ST8SIA3, NGLY1, HESX1, KCNV2, IFNW1, MAML1, CDK2, PPEF2, COL21A1, SPINT3, ZNF674, BTBD18, PLXNB3, THAP10, NOL4, GDF10, TAS2R14, NARS1, KIF20B, MC3R, FERRY3,
CITED1, TPMT, LALBA, ZC3H11A, KCNK13, ZKSCAN7, PTHLH, SLC22A6, CHRNB3, B4GALNT1, CDK17, CNTN5
